Gene list: trastuzumab DB00072 human GSE31432 sample 3123
Species: Homo sapiens
Database: Enrichr library Drug Perturbations from GEO
Study: GSE31432
Set type: genes differentially expressed after treatment with a drug or compound
Resource: http://www.ncbi.nlm.nih.gov/geo/

Up-regulated or higher (320):
LAIR1, ZSCAN18, SSR4, HCP5, RAB17, IDO2, TMEM258, RACK1, JMJD8, F2R, FTL, WBP2, GADD45A, DNAJB1, TSPO, TMED3, SLC7A5P2, FBLN1, COL7A1, COX6C, RPP21, FOXC1, FXYD2, LOC728554, PRDX5,
CA12, CSNK2B, TMEM74B, GSTO1, PJA2, ITM2B, KRTCAP2, RPL15, INF2, NENF, CYC1, PNCK, PSMB1, EEF1A1, MSH3, RPS2, PRXL2A, CDAN1, RPL24, INIP, ARPC3, SSU72, RPL18, SLC44A1, SH3PXD2A,
TFF3, COMMD3, MARCKSL1, SUCNR1, ACTG1, PLS3, PSMB7, PLOD1, PPP1R1B, PROS1, TXNIP, PUF60, BAG3, HOXB8, FAM177A1, CDC42EP4, NCOA4, RPL18A, ADIRF, ALDH9A1, SRP14, UBC, SOX4, ADGRG1, COL5A2,
EPCAM, ZNF430, TMEM17, RPS25, AIRE, LRRFIP1, XTBD1, AMY1C, RPS11, ULK1, BTG1, MMP10, AURKAIP1, PSAP, TOMM7, ESR1, MFGE8, NCSTN, RING1, SLC7A5, PGK1, MPZL2, TCF25, ANXA2, NDUFA13,
EIF3F, PGAP3, CLDN1, ECHS1, LUM, DUSP19, ZFAND5, FLOT2, MRPL23, SLC2A1, EGR1, H3P6, TMEM51, COA3, USP49, COX5B, SCOC, RAB40C, TCIM, SERPINA1, THAP11, CIB1, RPS9, CAMK2N1, NDUFA3,
COX8A, CSTB, KRT8, ISG20, KCNH6, TMSB4X, NDRG1, ALDOA, SAT1, RPL17, AKR1C3, NDFIP2, GSTP1, ZNF486, CIRBP, TUBB2B, DEPTOR, SNAR-A1, IFT38, GLTP, COXFA4L2, CREB1, LGALS7, ORC6, IDO1,
PITHD1, ROMO1, COMMD9, WDR54, EHF, SFN, ALKBH5, TPI1, KLK11, HSPA1A, KRT17, MDH2, MYL12B, AP2S1, VAMP8, SCNN1A, DNAJC28, MT1X, XBP1, ATP5PD, BCKDK, BNIP3, CUEDC1, NUCB1, EEF2,
SHMT2, TMED10P1, COX6A1, SNORD13, SGSM2, ATRAID, SEPTIN9, GPX2, SPINT2, NDUFS4, TOMM20, EIF3E, RN7SL1, KRT19, RPS20, TENT5A, COX7A2, FAM162A, OSBP, RPL35A, MYH9, ELOB, CARM1, TMEM87A, COX7C,
RNA28S5, SLPI, FGL2, CKB, KRT14, TMEM59, RPL19, CCNI, NUPR1, EEF1A2, JUN, IFI27, CAPN1, CLIC6, RPS16, PRSS8, GFPT1, TPRG1L, ATP5PF, GPX4, TMEM205, CA9, EFNA1, HLA-DMB, SERPINB5,
HSPB1, KRT6A, CDH1, BHLHE40, GJB2, DHRS2, IGFBP5, ITPR3, CRIP2, BGN, PRDX3, WDR72, TCAF1, H4C3, CD81, KRT5, CHMP1B, BRD2, MX1, ECHDC2, COX4I1, GNB1, MANF, ERRFI1, RAB11A,
TSPAN9, HSPA1B, ITPK1-AS1, BCAP31, SLIRP, FKTN, NOP53, RPL39, PPA2, SLC40A1, H3-3A, DAZAP2, CFL1, LGALS7B, ZNF14, FAM50A, IGFBP2, TFPI, LRRC31, TBCA, CTSB, MALL, ACTB, COL17A1, TXNDC17,
CAMLG, MIF, SLIT2, PIK3R2, LRRC74BNL, ZNHIT3, DECR1, BTBD16, ZFP90, VAV3, RPL7L1, YWHAQ, ATP5PO, VPS37C, ATP5F1B, GLRX5, CCND3, HDAC1, ECH1, OAZ1, PTGS1, NHERF1, COL3A1, ACAT1, NME1-NME2,
PTHLH, PNMT, S100A2, EPYC, RPL38, COX5A, TP63, LILRB3, PCCA, MRFAP1, ADM, SELENOW, CGNL1, TNFSF10, RPL36, RPS5, H19, IRX3, NAPRT, TAGLN2

Down-regulated or lower (280):
ABCE1, ACAT2, ACLY, ADCY3, ADSL, AKR1B1, ALCAM, ALDH7A1, ALDOC, ALPK2, ANAPC13, ANP32B, ANXA1, ANXA2P1, AP3B1, APOE, ARL6IP1, ATIC, ATP5F1A, ATP5MG, B2M, BAMBI, BCL2L1, C19orf33, CALM2,
CAP2, CAPZA2, CAV1, CAV2, CAVIN3, CCDC146, CCND1, CCT2, CD24, CD70, CDC20, CDC25B, CENPF, CHIC2, CKLF, CKS1B, CMC2, CNDP2, CNN3, COPS5, COXFA4, CSE1L, CTPS1, CXCL8, CYB5B,
DBI, DCBLD2, DCDC2, DCP2, DDIT4L, DDX1, DDX21, DDX39A, DDX5, DEK, DHX15, DKC1, DNAJA1, DNAJC8, DNMT1, DPYSL2, DPYSL3, DYNLL1, ECT2, EEF1G, EIF4A1, EIF4G2, ELOVL5, EMP1, ENO1,
ENY2, EZR, FARSB, FAT1, FAU, FDFT1, FERMT2, FGFBP1, FSTL1, GHITM, GJA1, GLIPR2, GLO1, GNE, GNG11, GNS, GTPBP4, H2AZ1, HACD3, HBA2, HDAC2, HERC5, HERC6, HINT1, HLA-A,
HMGCS1, HMGN1, HNRNPA2B1, HNRNPD, HNRNPR, HOXB5, HSD17B12, HSP90AA1, HSP90AB1, HSP90B1, HSPA9, HSPD1, HSPE1, IFITM1, IFITM2, IFITM3, IGF2BP2, ILF2, IPO11, IRF2BPL, JUND, KDM1A, KPNB1, KTN1, LAGE3,
LAMA5, LAMC1, LAPTM4B, LDHA, LDHB, LDLR, MAT2A, MCM3, MCUB, METAP2, MFAP5, MGST3, MMP7, MRPL17, MRPL33, MRPS15, MRPS27, MRPS6, MSMO1, MSN, MT1A, MYL1, NCAPG, NDUFA1, NFIB,
NIFK, NIP7, NNMT, NOL7, NONO, NRDC, NREP, NUCKS1, NUP160, OAF, OGA, PAICS, PAM, PARP1, PCLAF, PDGFC, PDXK, PEA15, PFN1, PGD, PHLDA1, PIGY, PLAAT4, PLCG2, PLEKHA1,
PNP, POLE3, POLR2G, PON2, PPIL1, PPP1CC, PPP3CB, PPT1, PRC1, PRDX1, PSMB3, PTBP3, PTGES3, PTPRK, QPRT, RAB31, RAB5IF, RANBP1, RARS1, RHOC, RIPK2, ROCK2, RPL12, RPL13AP20, RPL13AP3,
RPL27, RPL27A, RPL30, RPL31, RPL32, RPL35, RPL41, RPL8, RPLP0, RPS10, RPS12, RPS13, RPS18, RPS19, RPS24, RPS27, RPS29, RPS3A, RPS4X, RTRAF, S100A4, S100A6, SAE1, SCD, SEC61A1,
SEPTIN2, SERPINE2, SET, SF3A3, SH3GLB2, SLC20A1, SLFN11, SNRPA1, SNRPF, SNRPG, SPIN4, SPP1, SPRED1, SQLE, SRPK1, SRSF1, SRSF2, SRSF7, SSR1, STOML2, SUPT16H, TACC1, TAF15, TARS1, TENM3,
TMBIM6, TMEM106C, TMEM183BP, TPD52L1, TRA2B, TRAM1, TRMT5, TUBA1A, TUBA1B, TUBA1C, TUBB, TUBB3, TWSG1, TYMS, UBA52, UBB, UGDH, UQCC2, VCAN, VCL, VDAC1, VDAC3, VIM, VMP1, XPO1,
YBX1, YWHAB, YWHAH, ZMPSTE24, ZNF207
